Set: A549 CYC116 100NM 24H
Species: Homo sapiens
Database: Enrichr library Sciplex Drug Perturbation Signatures 2025
Set type: genes differentially expressed after treatment with a drug or compound
Resource: https://jaspar.elixir.no/

Up-regulated or higher (500):
MAVS, HSP90AB1, NBEAL1, PTBP2, BICC1, PDLIM5, SLF1, ZC3H13, COA1, PTPN14, RTN3, GALNT10, AREL1, ACBD6, OLA1, HNRNPAB, IQGAP2, RPL31, ARHGAP18, PRDX1, RPL23, SHARPIN, MYO1B, MBNL1, RNF24,
SLC41A2, MAGED1, CD81, IPO5, TBC1D15, TNFAIP1, TSPAN9, PPP2R2A, UBXN4, ALCAM, SUPT5H, SHOC2, ALDH3A1, SOAT1, PDZD8, RHOT1, NAA25, RPL32, MZT2B, TPI1, DCBLD2, BAZ2B, KPNB1, MLLT3, KDM5A,
CXXC1, RPL36AL, ZNF680, DOCK10, SNRPB, R3HDM2, MRPS5, NQO1, SCAMP1, AKR1C2, NFATC3, FBXL17, PLD3, CAMKMT, G3BP1, EPRS1, RIMKLB, PPP3CA, TUBA1B, PBX1, HSPD1, LRP5, IRF2BP2, GDF15, TKT,
RC3H1, MECP2, DARS2, CASK, INO80D, RBBP6, TAMM41, RPL35, TMEM156, PRKAR1B, GDE1, NAMPT, TIPARP, NOL10, CSNK2A2, GCLM, EFNA5, RASAL2, PHGDH, CENPP, ROCK2, PPIA, PTBP1, RNASE1, RIN2,
LRP8, ATP8B1, ANKRD27, TRIM56, STAT1, RUVBL1, GLIS3, CCT3, PPP1R12A, LHFPL2, KRT18, PTGES2, LARP1, HECW1, SMARCC1, UBB, RPL27, CELSR1, PPIP5K2, ABHD2, DPYD, SEL1L, TRIO, GIT2, FCHSD2,
ALG8, NIPBL, PSMD1, SEC63, RBFOX2, TPST1, FAM53C, DIAPH2, KAT6A, ANKRD11, PTPRS, PSMD3, SMIM44, NPAS2, NCOA3, AGFG1, TUBB, WWOX, PRKDC, DLG1, SHLD2, WWTR1, RBBP8, PPP1CB, TMEM160,
IER3, QRICH1, PPP2R3C, MPG, VSIG10, USP25, AQP3, KTN1, SLC30A7, LPCAT3, PABPC1, NEK8, CCT5, TALDO1, SELENOF, CD99L2, SMC3, AKR1C1, CTNNA1, PPARG, JARID2, CDC27, CRTC3, PTPRA, PRAG1,
STMN1, SMAD3, STIM2, SERINC3, IKBKB, TGIF1, RPS9, TSKU, SIPA1L3, KDELR1, SNX9, MAP2K5, PALLD, RORA, NEDD4, RNF216, NLN, CYB5A, TBC1D9B, PSIP1, TUBA1A, EHD2, HACD3, RERE, PUM1,
PPM1B, MAP4, XRCC4, RPS20, CAMK2D, SLC71A2, SF3B2, IRF2BPL, DPYSL2, UBE2O, BPTF, S100A4, BRAF, NRP1, CSTPP1, GLG1, KLHL5, IGSF1, PTBP3, NUSAP1, WASHC4, LOC112694756, USP22, SEC14L1, CDC25B,
ENAH, SCFD2, NRCAM, ARPC5, PI4KA, CELF1, HNF1B, SLC2A1, SIPA1L2, RPS4X, SDHC, MAP1B, RPL13A, CYRIB, JPT1, STT3B, ENO1, ROCK1, ORAI2, ARHGAP17, ABR, SRSF9, PHF21A, CYFIP1, GULP1,
TRERF1, BRCA1, GAPDH, YWHAZ, RPL4, RNPEP, MYH9, HSP90B1, TMEM164, ASXL1, SEMA3A, PLD5, TOP2A, HLTF, GRB14, RSRC1, RPS15, B4GALT5, UBE2H, DIPK1A, HUWE1, PDE6D, EEIG1, RNASE3, RAD51B,
BCLAF3, CKS2, NPEPPS, SEPTIN9, PDSS2, G6PC3, LURAP1L, ALDH3A2, BAZ1B, CCDC6, IST1, CDC6, ZNF644, DHRS3, KIAA0232, AUTS2, HSP90AA1, AOPEP, MICU2, PLCD3, PKM, BTBD9, GTSE1, AP1M2, MBD5,
RNASE12, SYT1, PARVB, NCAPD2, TRPC4AP, S100A10, WNT7B, DST, SRRM2, LMAN2, INVS, DHX36, UBL4A, KCTD1, ALS2, SCARB1, ICE2, LDHA, CPSF6, ZRANB3, HERC4, CYTH1, CEACAM6, TBX18, DDX56,
RPAP2, ATP2A2, ELMO1, CHMP2A, SRRM1, AHRR, POLR2A, IGFBP4, TCF12, LLGL2, USP32, ALDH1A1, SLCO3A1, GPBP1, TIMM23, MYO5A, VCP, ATP2B1, CADM1, TSR1, ABCC1, PCDH9, SLC7A5, NSUN6, RAPGEF2,
CALR, AREG, EXOC6, LPIN1, TMEM120B, FKBP3, UBASH3B, HCFC1, PRKCA, UBR3, ST3GAL5, ACTN1, AQR, ST3GAL1, DDB2, SLC4A2, RAB3GAP1, RARS1, GRID1, ZFP64, FAM193A, USP3, KATNIP, CALM1, CDC16,
SENP6, PLEC, CEBPZ, CFDP1, UBA52, RXRA, STK32B, CENPE, AATF, REPS1, ZMAT4, KRT19, HSPA4, SEC31A, HNRNPUL1, ST8SIA4, RPS2, ZC3H18, FTH1, KIF16B, FTL, ACLY, PLP2, CD2AP, SLC25A21,
FAM222B, SLC20A2, TMTC2, NF1, ASPM, SHPRH, MMS22L, HLCS, ICMT, PCDHB11, PLCB4, ADNP, HMGB1, TLR6, EXOC4, TAOK3, THSD7A, RSRC2, GSTP1, TSPAN15, PCYOX1, LGR4, ARHGAP21, ZNRF2, CAND1,
FOXK2, GCLC, ITGA6, NR3C1, KDM2A, EGFR, MSH2, LRPPRC, AKAP1, MTREX, GLI2, TSPAN14, RC3H2, COX6B1, CHLSN, CYB5B, RPL15, CNOT1, CENPF, UGDH, PLCH1, ATRAID, SPTBN1, SMC4, PPP1R13L,
SEC24B, TRAM1, HDAC7, FBXL20, IP6K2, AKR1B10, CA12, RUNDC1, TFDP2, SYNJ2, WNK1, CYP1B1, CHSY1, TNK2, GFM2, BAG3, EPC1, HIPK2, PNN, UBE2G1, CHD3, AHNAK, INHBB, VIM, FBXO9,
ELF3, DGKG, STIP1, FAM120A, RPL7, TIAL1, SERBP1, ZFHX3, MCFD2, SH3PXD2A, ZNF770, GLS2, RPL12, CLIC4, CEP85L, CDK6, TXNRD1, ACACA, LPP, TGOLN2, ASH1L, PHF14, KCTD20, SLC7A11, DNM2

Down-regulated or lower (499):
FAM107B, NCKAP5, RNF19A, RNF43, AGO3, MSN, ATP1B3, ACBD3, MPP3, KANSL1, SPNS1, SHANK2, PRELID1, AGO2, TBC1D14, KIF13A, IMMT, ABCC2, RSPO3, UGGT1, SUCLG2, NFX1, RRBP1, GAREM1, VPS35L,
SGCE, GNPDA1, PTPN12, IPO7, ANAPC16, CARS1, SNRNP200, CTBP2, ACTN4, CERS6, AUH, PPP6R3, CLIP1, AVPI1, NR2C1, GOLPH3, CRK, CD44, NHSL1, PLCB1, LRRFIP1, SKA2, OSBPL8, JDP2, IRS2,
RTN4, FOXP1, EPS15, OPA3, DHDDS, GSR, DENND1A, FNDC3A, RPS5, LRCH3, RPL23A, MLXIP, FLVCR1, EIF2AK3, ZBTB38, ADGRV1, FOCAD, AFAP1, FGG, TNRC6B, FARP1, PRRC2B, FRMD5, PHLPP1, KIAA1328,
BMPR1B, NT5C2, SQSTM1, STK38, TAF2, MYO1E, ROBO1, B4GALT1, ERBIN, CACNA1D, STRN, PDE10A, S100A6, TRPM7, ADAM10, TCF20, VPS53, THRB, H2AZ2, TNFRSF10B, EGLN1, MYO18A, SMG6, NVL, TMCC1,
HM13, TANGO6, KRT81, CEP112, ATE1, ACTG1, SMOC1, PSD3, TRAF3, RPL28, PRSS23, SKIL, ERC2, COL4A3, CEMIP2, DHX37, RBL1, CTSD, MAP4K3, KLHL8, EVA1C, QSER1, PCNA, PKP4, HSPG2,
SPATS2, PTGR1, RPS16, MACROD2, KRT8, ZFAND3, MTFR1, LRP6, DOCK8, PMS1, GPRC5A, MLLT10, KIF14, BRD4, WIPF1, TTC19, RPLP1, HSPA9, SCARA5, TUBGCP4, CYSTM1, RAD21, PICALM, DYRK1A, SRGAP1,
ARHGAP5, ITFG1, SETBP1, MRTFA, RIOK3, USP9X, MUC5B, RPL18, INTS1, TCEA1, WDFY1, SLC39A14, CFH, PATL1, KHDC4, REEP3, OGA, LRMDA, GPX2, CD46, ANK3, PON2, ABCC4, TPM4, RBM47,
LMNA, TENT2, ULK1, NSD2, MEGF9, RNF130, MYO1D, PIK3C2A, PPP1R12B, ESYT2, NBEA, WDR44, AKAP12, ARRB1, FILIP1, R3HDM1, TEAD1, ZNF207, RPS7, EPB41L4A, C5, HDAC8, NCKAP1, WDPCP, TPD52,
D2HGDH, ZNF652, SNAP25, DNAJC7, THSD4, ITGB1, DUSP16, FOXK1, PSMD5, KIF13B, DENND5B, HGD, PTCD3, CLASRP, CD55, SETX, MBD4, VMP1, NINL, TGFBR2, ANXA4, BASP1, PDE3A, STRN3, FBXL18,
LPGAT1, HEATR5A, ERI3, MYO10, FNDC3B, ACYP2, PDE8A, IDS, PHACTR4, ARHGAP26, ECT2, CCND3, IARS1, JADE1, PDE4D, NONO, SERINC5, IGF1R, RANBP2, MELTF, RAP1B, NR4A1, PACS1, DCUN1D4, SPAG9,
FGB, TM4SF20, SLC7A7, NAA15, TACC2, VPS29, CD151, PKN2, GOSR1, PTAR1, SELENOI, SLC22A23, PATJ, CSE1L, NFAT5, RAB10, LIMD1, HDLBP, PRC1, TPM1, AKIRIN1, CLU, ARHGEF2, FBXO11, PDK4,
NUP214, RAPH1, CFLAR, GPATCH8, BICD1, VTI1A, RASA2, MLPH, SLC7A6, GEN1, CP, EPS8, FLNB, HOOK3, CRLF3, MPRIP, DHX29, TMOD3, GOLIM4, PARN, PPP1R9A, NUP98, ST6GAL2, PROCR, PTK2,
FAM234A, TM9SF3, VPS54, UBAP1, SRSF4, HECTD4, GRAMD1A, SEPTIN6, SYNE2, CDC123, NOSTRIN, BMP6, TADA2A, NARS2, CUX1, KLF5, BTRC, MAP7, POFUT4, ATXN10, SLMAP, SLC2A3, SEPTIN11, AKT3, TEAD2,
CDC42SE2, SEMA4B, VEZT, MUSK, FRMD3, LMTK2, BRWD1, XPC, LARS2, RBM6, RFX7, ANKRD17, EYA3, ARMC9, CYP20A1, RBFOX3, CCDC47, MAP4K4, TNRC18, C1RL, PM20D1, SPRED2, SLC22A3, SLC12A2, CMIP,
GPRIN3, NPRL3, GMDS, PNPT1, TFB2M, GBE1, AKAP13, PRKRIP1, DCLRE1C, RPL30, MTUS1, ZNF566, PRICKLE2, XRN2, MISP, PTER, TSG101, TFG, DNAJC2, PDE7A, BCAS3, OSTC, FZR1, DIAPH3, ARHGAP29,
XPO1, TBC1D8, MEF2D, GLYR1, PALB2, OSMR, RAB11FIP1, PMEPA1, TBC1D31, GTF2IRD1, ELL2, ATP6V0A1, RDX, BAIAP2L1, RHPN2, GPCPD1, TRAP1, PRKAG1, CSGALNACT1, FGA, CALD1, ZFP36L2, NFIB, ASPH, PLA2G4A,
GABPB1, TSEN2, DCAF7, ARHGAP42, WASF2, MARK4, SLC39A11, PLEKHA6, CNOT2, TSTD2, KYNU, PSAT1, ZSWIM6, FNBP4, ADD3, PCBD2, AGR2, ATXN2, CEP350, GRAMD1B, COPA, ARHGEF28, CNTN1, NCOR1, TTC28,
DPP8, AP2A2, APP, SEC23A, ARL15, STXBP5, FAM168B, EZR, CPLANE1, AP2A1, EIF4A1, STX8, BCL9L, BRIP1, MGST3, EP300, MORF4L1, SLC25A2, IGF2BP1, GPHN, FAT1, RPN2, ARHGEF3, SIPA1L1, RIC8B,
ARHGAP1, ANKH, CNTNAP3B, METTL16, MAP3K20, RACK1, SEC11A, PTGS2, MEGF8, ARHGAP12, MED13L, MAPK1IP1L, MRPS27, CLYBL, TTC7A, MPHOSPH9, TBCE, MAP3K14, VPS8, IPO9, TUBB6, SIK3, DDX17, INTS10, BABAM2,
COL4A4, MKLN1, OSBPL1A, PDE7B, UBE2Q2, HP1BP3, LIMCH1, NUP107, CST3, CKAP4, TM4SF1, DARS1, FSTL4, ABCC3, SH3D19, NEB, ANP32A, UBAP2, JAK1, RAI14, WAC, AGAP1, FANCC, POC1B
